Organism: Homo sapiens
Source: Enrichr library RNAseq Automatic GEO Signatures Human
Set type: genes differentially expressed between conditions of a GEO RNA-seq study

Up-regulated or higher (250):
ACTN4, ACVR1, ADAM19, AGAP3, AGFG2, AGO4, AHNAK, AKAP13, ANKRD12, ANKRD13A, ANO6, ANXA1, ANXA2, ANXA5, AP3M2, AQP3, ARF6, ARHGAP10, ARHGAP35, ARHGEF3, ARID5B, ARPC1B, ATP2B1, ATP2B4, ATP8B2,
ATXN1, ATXN7L1, B3GNT9, BICDL1, BIRC3, BLVRA, CAMSAP1, CAPN2, CASK, CASP4, CASP8AP2, CCND2, CD2, CD274, CD82, CD84, CD99, CDC14A, CDC42EP3, CDR2, CDYL2, CEP128, CERKL, CHST11, CITED2,
CLDND1, CLIC1, CLIC5, COTL1, CRTAP, CTSA, CXCR5, DAAM1, DENND10, DLG3, DNAJB1, DUSP1, DUSP16, DZIP3, ECE1, ECPAS, EDEM1, EHD4, EIF3A, ELOVL5, EPHA4, EPS15, ETV6, EVI2B, EZR,
FAM53B, FAS, FBXL8, FBXO34, FHIP2A, FLNA, FOS, FOSB, FYN, GALM, GCC1, GCNT4, GLCCI1, GNA13, GPR183, GPRIN3, GSE1, GSTK1, H2AC14, H2AC17, HIVEP2, HIVEP3, HMGB2, HMGN4, HNRNPLL,
HPCAL4, IDS, IFFO2, IFI16, IKZF3, IL10RA, IL2RA, IL2RB, IL6R, ILRUN, INPP4B, IQGAP2, ITGA4, ITGB1, ITGB1P1, JUND, KCNA3, KLF6, KLHL5, KMT5A, LCP1, LIMA1, LIMS1, LRIG1, LRRFIP1,
MAF, MAP3K1, MAP3K5, MAP4, MBD2, MBOAT1, MBP, MEX3C, MGAT2, MGAT5, MIB1, MINK1, MXD4, MYBL1, MYO1D, MYO1F, MYO5A, MYO6, NAB1, NABP1, NBEAL2, NCOA7, NFATC2, NHERF1, ODC1,
OGDH, OPTN, OSBPL3, P2RY10, PASK, PCNX2, PDE4DIP, PDP1, PFKP, PFN1, PHACTR2, PHF21A, PHTF2, PIEZO1, PIK3R1, PLEKHA2, PLXND1, PPP1R12A, PPP1R15A, PPP1R16B, PPP2R5C, PPP3CC, PPP4R1, PRDM1, PRDM8,
PREX1, PRKCB, PRKCH, PTGER2, PYHIN1, RAB27A, RAB37, RALGDS, RAP1GAP2, RAP2B, RAPGEF1, RDX, RELB, RNF19A, RNF19B, S100A11, SACK1G, SAT1, SEPTIN8, SGPP2, SH2D2A, SH3BGRL3, SH3KBP1, SIAH2, SIK3,
SLAMF6, SLC6A6, SLC9A9, SMAD3, SMS, SNX24, SP140, SPTAN1, SRGN, SSBP4, STK39, SUSD6, SYNE2, TAB2, TAGAP, TBC1D2B, TBC1D5, TBK1, TIAM1, TIGIT, TIPARP, TLR1, TMX4, TNFRSF1B, TNIP1,
TOX, TP53INP1, TRADD, TRAF1, TRAF5, TRANK1, TRIM69, TRIM8, TSPYL1, TTC39C, TTYH2, TUBA1A, TUBB4B, TUT7, UBC, UBL3, VCPIP1, VOPP1, YPEL5, YWHAZ, ZBTB38, ZC3H12D, ZFYVE28, ZNF831, ZNRF2

Down-regulated or lower (250):
CYBB, TAF8, PLXNB2, ZNF135, UBE2E2, RXFP4, FLNB, C1QTNF6, DHRS3, SMTN, AGRN, CCDC141, RIN3, LRRN3, SCML1, PCSK5, SLC22A23, DSC1, HLA-DOA, B4GALT4, CBFA2T3, ZNF609, TTC28, SCNN1D, DBN1,
CIAPIN1, CHML, AIF1, CEP63, JCHAIN, ANKRD26, SNX9, OXNAD1, KANSL1L, RCN3, ITFG2, LILRA4, ARRDC5, CDCA7L, MTCL2, ADGRE4P, ANKRD36BP2, KRT72, MARCHF1, NET1, RP11-327P2.7, RNF175, C1orf74, DNAH11, IL4R,
SYNJ2, CD248, MAN1C1, NEDD4L, PFKFB2, IRF8, ZNF546, FAM186B, NBEA, CLEC4C, NOG, HEMK1, ADGRA3, DNAH6, HAVCR1, SLC8B1, RNF144A, GPRC5B, PRXL2A, EPHB1, PARD3, UNC13B, ZNF516, FHIT, EDAR,
TIMD4, NAA16, SMARCA1, ZNF491, EPB41L3, PSMG4, TGFBR2, TMEM263, KRT73, ID2, OCRL, MEF2C, PLD4, CAMKK1, ZMYND8, CD68, TRABD2A, TTN, ZNF229, SETBP1, SLC4A8, LGMN, SYTL2, DIP2A, ACTN1,
PTGIR, FCER1G, MYLK, SATB1, PLXDC1, PALS2, PXYLP1, PCED1B, FAM153B, HPGD, STAP1, UHRF1, TXNRD3, HSF2, CCR7, SPPL2B, SDK1, SOX4, DSTNP1, STRADA, GALNT6, PDK1, ORM2, SLC15A3, BACH2,
XKRX, ITGA6, GNAI1, LEF1, WDFY4, MAML3, PRRT1, MMP28, ABCA1, RGS10, NREP, NPAS2, MEGF11, ABLIM1, NRP1, TTC24, ALDH5A1, STX3, GOLGA8J, NKD1, PRAG1, STMN1, MTRF1, PDZD2, EPHX2,
CTD-2666L21.1, CAMSAP2, RHOBTB3, RP11-241M13.2, ACP6, SCN9A, MAML2, TMEM220, ARHGAP26, MTA3, TNFRSF21, CD55, TNFRSF10D, ADAT2, PAFAH2, ARRB1, SERPINE2, HSPG2, SLC13A4, TMIGD2, AEBP1, CPLANE1, FAM120C, CUX2, BMP2K,
MPEG1, CTC-471F3.5, MMAB, MXRA8, FLT1, MYO15B, GZMB, BCL11A, SCAI, PRMT2, EPPK1, NOTCH2NLA, PECAM1, MYB, CACHD1, ZNF629, ZNF496, PTPRS, PDE9A, KIAA1958, DACT1, SUZ12P1, USP44, LAIR1, CA6,
ZNF550, FCGRT, CCR12P, C10orf143, CARMIL1, CEP41, AJAP1, FANCC, CSGALNACT1, TGFBI, CDK18, SYTL3, TCF4, KCTD12, ANXA9, MPP1, GSAP, SCAMP5, DERL3, AK5, IL3RA, CSF2RB, MLXIP, TPST1, ADD2,
NLE1, NUP43, PPP1R3E, ENPP2, BLNK, EEA1, FAM153A, DAPK1, AKTIP, PRKD3, GAPT, RBMS1, DNTT, MOCS1, RAB34, ANKRD50, BEND5, RP3-453I5.2, CHI3L2, SLC12A6, AOAH, CASP10, NRCAM, CD38, ATF7IP2

Gene list: Clonal Replacement Tumor-Specific Pd-1 GSE123812 3
Study: GSE123812
